# CLK1 knockdown 96h PC3

Organism: Homo sapiens
Source: Enrichr library L1000 Kinase and GPCR Perturbations
Set type: genes differentially expressed after knockdown, knockout, mutation or overexpression of the named gene
Resource: https://clue.io/

Up-regulated or higher (300):
ACADL, ACSBG2, ACTA2, ACTR1A, ADAM22, ADCY1, ADRA1D, ADTRP, AFDN, AHSA1, ANGEL1, ANKRD6, APBB2, ARL8B, ARSA, ATRX, ATXN2L, AZIN1, B3GALT1, B3GALT2, B4GALNT1, BAIAP2, BAX, BBS9, BCAS2,
BLMH, BNC1, BRINP1, BTN3A1, C3orf36, C6orf15, CAMKV, CARS1, CARS2, CCDC92, CDK5, CDKN2A-AS1, CELF1, CETN1, CGGBP1, CHMP1B, CHMP2A, CLTA, COL5A3, COL7A1, COXFA4L2, CPNE6, CRMP1, CSF1, CSTPP1,
CYBC1, CYP19A1, DAPK2, DAXX, DDX21, DDX41, DGKB, DIRAS2, DLGAP4, DLX4, DLX6, DOCK6, DOCK9, DRC11, DRD2, DRP2, DUSP21, DYM, DYRK3, EFL1, EFNA2, EFNB3, EGR4, EHD2, EIF3B,
ELAC2, ELSPBP1, EML3, EPB41L5, EPS15, ESM1, EXOC7, EXOSC2, EXTL3, EYA2, FAIM, FAM131B, FBXL15, FCMR, FLJ11710, FOXC2, FXYD7, G3BP1, GAB2, GABRA5, GAD2, GARRE1, GBP2, GDF10, GLB1,
GLOD4, GNB5, GNG4, GNL3, GP6, GPR12, GPR4, GPR6, GRM7, GSK3B, GTF3C2, GUCA1A, H3C11, H4C7, HAPLN2, HECTD3, HERC6, HHLA1, HLA-DOA, HLA-DQB1, HLA-DRB1, HSPA9, IARS2, IGKV1-5, IL12A,
IL36RN, KAZN, KCNE2, KCNG1, KCNN4, KDM5A, KDM5B, KDM6B, KIF2A, KIR2DL4, KIR3DL3, KLF3, KLHL12, KLHL28, LDB1, LIM2, LIMD2, LIN28A, LINC00652, LINC03124, LOC100507164, LOC441204, LRP1B, LYPLA2P1, LZTS1,
MAML3, MAP2K7, MAP3K11, MAPK4, MAPK8, MARK3, MATR3, MBD4, MC2R, MC3R, MCCC1, MED8, MEGF8, MFN1, MGAT5, MICOS10P1, MRPL9, MRTFA, MTMR9, MTOR, NCOA3, NCR2, NDUFAF5, NEK1, NEK11,
NFATC1, NOP16, NOTCH4, NUDT9, NUP85, OCRL, OR10J1, OR2H1, PABPC1, PACC1, PCDHGA8, PCDHGC3, PDZD7, PHAF1, PIK3C3, PIN4, PLA2G1B, PLCE1, PNLIPRP1, POR, PPP1CA, PPP1R11, PPP1R15A, PPP2R2D, PPP4R4,
PRDM14, PRKAG2, PRKCI, PRPF19, PRRG3, PRSS1, PSKH1, PSMF1, PTGIR, RAB3GAP1, RAD1, RAP1GAP, RARG, RASGRP2, RBFA, RBM3, RBM42, RCVRN, RDH5, RGS12, RGS20, RPIA, RPL24, RPL3, RPL8,
RSRP1, RSU1, RXRG, RYR2, SAG, SDHA, SEC14L5, SEMA4F, SERPINI2, SETDB1, SF3B3, SFSWAP, SH3BP5, SH3GL1, SHC3, SHFL, SIN3B, SLC12A6, SLC24A2, SLC2A6, SLCO1A2, SMARCA1, SMIM8, SMNDC1, SND1-IT1,
SNRK, SNX13, SNX27, SOX4, SPAG9, SPG21, SPTBN5, SRCAP, ST3GAL2, SUZ12P1, SYNGR4, TAP2, TCF25, TECTA, TEX15, THAP11, THG1L, THOC2, TLE2, TMEM74B, TOMM70, TPT1, TRAF3IP2, TRPC2, TSEN34,
UFM1, UNC5C, USP22, WNT3, WNT7A, WWOX, YES1, YKT6, ZC2HC1A, ZFP2, ZFP36, ZMYM3, ZNF117, ZNF133, ZNF195, ZNF204P, ZNF248, ZNF3, ZNF337, ZNF345, ZNF506, ZNF669, ZNF74, ZNRF4, ZSWIM1

Down-regulated or lower (300):
KRT19P2, MAP2K1, BLVRA, NECTIN1, MYO7A, APPBP2, LDLR, MRPL48, PHTF2, DDX28, PGAM2, SAMD14, FOXP3, CCNA2, SYNJ1, ASB13, C6orf47, BIN3, CAPN2, FUZ, GINS4, MAN1A2, GOSR2, SLC11A2, NDST4,
GRIN2C, FAM186A, MLLT10, NUSAP1, ATAD3A, CYP3A5, GRK1, PAXBP1, PPP2R5A, GJB5, TRIB1, BLTP3B, OSBPL8, C11ORF48, PRPF31, TOMM22, SNAPC5, PCYOX1L, TGFBR1, PRRC2B, SCLY, CENPO, PANK3, ST3GAL4, SUV39H1,
GPC5, RPS24, OGG1, ABCB1, PPP3CA, ROBO3, RAB5IF, GJA3, PFN1, ARF6, LOC100507284, NEK4, TIAM1, CEACAM4, C9, IQSEC1, NACA2, CTDSPL, METTL2B, BSCL2, CNTLN, SPCS3, EPN2, CRIM1, MTNAP1,
HEXA-AS1, SLC39A1, RLIG1, CASC3, GCNT1, MRTFB, RFC2, PHLDB1, KIFC3, CNGB3, TM9SF3, JPT2, GRM2, PAX3, VILL, CDK5RAP1, MAGEB3, SLC12A4, LLPH, DNASE1, CNOT9, MUC7, CDH3, DNAAF8, CCDC9,
RECQL, DBT, UQCR10, HOXA3, CCDC70, ZDHHC6, LBR, SAFB, SLC34A1, FHL2, ADAM10, CCDC82, ELK4, HAUS3, NSD2, CCR10, AURKA, ERC2-IT1, CBR3, RTEL1, CXCR6, PNMA1, SNX6, AKAP7, LRP2,
RCAN3, CASP7, SYNGR2, PDXDC1, CREB3L1, ADPGK, POLQ, FNDC3A, SREK1, BMPR1A, MST1L, PRDX3, FMO1, LRRK1, TRBV10-2, WASHC3, CAVIN2, EXOG, CT55, OGFRL1, NKX6-1, ASPM, ZMYM6, TK1, SLC2A8,
POP7, DDX46, GLCE, PLA2R1, TMEM208, DUSP6, TEDC2, FBXL8, PDCD5, CDK1, XRCC1, FAH, GART, LOC440792, IL12B, RPL32, PPY2P, SNTB2, PCNA, RP2, TAF5L, BNIP1, UBR4, NBR2, TAT,
CELF3, TM2D3, IER3, APOBEC3F, MKI67, TCP10L, JPH2, SH3GL2, ELL, PSMA2, RAD51, NSL1, ENOPH1, FGF8, SLC16A7, SOCS1, ADRA2A, SMC1A, TRIM9, CEP76, RBMS2, DHX29, TMCO1, ERO1A, RPP30,
DGCR5, BLZF1, PPP3CB, RALB, PLP2, BIN1, ZNF35, CTSC, ID2B, UBE3B, GRAP2, PUF60, SELENOT, MYL7, GPN3, CAPZB, EVI5, COL13A1, PPP5C, PARP1, USP24, GSS, MVD, KCNK7, GET3,
AGO2, PRDX6, LOC100130741, LAP3, RPS15A, GHSR, LASP1, LHX5, NMRK2, LARP4, SLC7A2, ELAVL1, CCDC33, SLC22A6, PSMD3, ACAT1, HSPA8, BAG4, CPEB3, DONSON, SLC19A1, GRB14, CMAS, RSRC1, PIH1D1,
SACS, DUSP14, ADI1, LDHB, BTBD1, CADPS, CTRB2, USP32, CYP4F3, MRPS16, TNNT3, FERMT1, SFXN1, CD163, GDNF, RER1, SLC25A40, DPP3, CDC42, CENPB, ZWINT, DDAH1, PCNT, TMEM243, THOC6,
CYB561D2, DR1, HIF3A, TMF1, CD1E, PPP2R3C, CENPN, EPM2A, NELFA, PGM5, POLR3F, TXNRD1, ZDHHC7, SIX6, KANK2, GRM1, DSG2, MLXIPL, HMMR, GOT2, PRC1, USP10, WASHC4, GTF2H5, KIF2C
